Organism: Homo sapiens
Source: Harmonizome dataset Carcinogenome Chemical Perturbation Carcinogenicity Signatures
Set type: small molecule perturbation
Association: gene-small molecule perturbation associations by differential expression of gene following small molecule perturbation
Measurement: gene expression by L1000 assay

Increased expression (15):
AGR2 PEX11A SNAP25 SPAG4 CCP110 KDM5A TSEN2 DHRS2 ELOVL2 PHKA1 SYT1 ARID4A MYRIP UTP20 IARS1

Decreased expression (15):
- MSMO1 (methylsterol monooxygenase 1)
- STUB1 (STIP1 homology and U-box containing protein 1)
- AKR7A2 (aldo-keto reductase family 7 member A2)
- AKR7A3 (aldo-keto reductase family 7 member A3)
- ANXA2 (annexin A2)
- RPA3 (replication protein A3)
- RBM34 (RNA binding motif protein 34)
- FASTKD5 (FASTK mitochondrial RNA regulator 5)
- NANOS2 (nanos C2HC-type zinc finger 2)
- TSR3 (TSR3 ribosome maturation factor)
- KRT14 (keratin 14)
- BASP1 (brain abundant membrane attached signal protein 1)
- DIO3 (iodothyronine deiodinase 3)
- CCNB2 (cyclin B2)
- MRPL30 (mitochondrial ribosomal protein L30)

Set: CRCGN016_MCF10A.WT.HP_24H:E14
g-butyrolactone 32.98 um perturbation at 24 h in MCF10A.WT.HP (Carcinogenome)
